Hhstecs Hhstec Rhcygb Hsc GSE156779 1
Homo sapiens, Enrichr library RNAseq Automatic GEO Signatures Human

Study: GSE156779
Set type: genes differentially expressed between conditions of a GEO RNA-seq study

Up-regulated or higher (250):
TRIM2, RHOBTB1, ARVCF, FAM171A2, VEGFD, IL17RD, GPR39, EGR1, FAM13B, TRNP1, ITLN1, INF2, DOK5, OGN, SEMA3D, SFRP1, ETV5, CYP2W1, MBP, VIM, SERINC2, LRP4, PXN, MCAM, CRIP2,
OBSCN, MGLL, FLNC, CCNB2, RAB4A, CHST3, CACNB3, TXNIP, SFXN3, ARHGEF28, KCNMA1, TUBA1A, KIF26B, FST, HSPB6, CAPN2, RAB3B, EMP1, FAIM2, TMEM106C, NAB2, PLEKHA7, ITGA3, ZYX, CDC6,
DOP1B, ERRFI1, ATP6V0E2, SESN3, ST6GAL2, ADGRG1, HSPA12A, PLEKHG3, ACTG2, BEAN1, MEST, MCM7, LMOD1, SDC1, PCDHGB7, FGF5, TCF7L1, TRBC2, ZNF185, EPHA2, AHNAK2, LMO7, SH2D5, FABP3, HSD17B6,
MKI67, MET, SEMA3F, CAPG, NANOS1, UCP2, PADI2, GLS, DIAPH1, CDC20, DKK1, CXADR, ITGA6, SCN7A, ISLR, C14orf132, ABLIM1, ATP8B1, OXTR, EIF4B, TNFRSF10D, MACF1, LOXL1, PTMS, CLN8,
NT5DC2, MTURN, ASIC1, DOCK5, MTCO1P12, EPAS1, RBP1, CARNS1, CCN2, ADAM33, RRM2, B3GALT2, CITED2, SLIT2, CAVIN2, ZNF3, NHSL1, CYBRD1, PEG10, CDON, SELENOP, SGCD, NIPAL3, DOCK11, PAMR1,
MAP3K7CL, NRXN3, PLP2, KLF12, ARRDC4, LASP1, S100A16, SEMA7A, CAV1, AKAP12, FLRT3, IGSF10, F2R, LRRN4CL, TNNT2, SDC4, ARB2A, GLT8D2, MAMDC2, LBH, ACO1, WNT2B, ID3, HSD17B14, PPME1,
SH3RF1, GDF6, GDPD5, CERK, RDH10, ANXA3, IGF2, ARHGAP18, RAB23, F2RL2, AK5, SCARA3, CDH4, GAS6, CYTH3, OLFML2A, EZR, EPS8L2, TNFSF15, PLCE1, MGAT5, WDR1, RERG, KLF5, ESYT1,
FNBP1, JAG1, FRY, AHNAK, ARHGAP23, DBN1, AFAP1L2, SGIP1, FHOD1, MARCHF4, EFNB3, HCFC1R1, TBC1D2, ALPL, CCND1, CAVIN1, MMP16, FAM180A, EHD1, ALAD, ID1, MFAP5, ASPN, TLN2, MYRF,
JUP, PLIN4, KLHL29, PYGB, LSP1, NCAM1, DMD, COTL1, ETV4, NSG1, PPL, TMEM130, BAG2, DIRAS3, SMTN, STMN1, CSPG4, COL21A1, LRRC17, GAS7, CRABP2, KRT8, SLC40A1, WNK4, TLE2,
CD24, SUMF1, SLC7A4, CPA4, PRICKLE1, RP11-949J7.8, CAV2, VCL, KRT18, ENDOD1, SH3BGRL3, TNFSF4, PTPRF, MYBL1, ATP9A, S100A10, CASS4, TMEM168, CSRP1, RGS4, PLAT, CDCA7L, MAP2K3, VAT1, SYTL2

Down-regulated or lower (250):
ISG15, PLSCR1, TLR3, LAP3, LY6E, PDE4DIP, CHMP5, SAMHD1, NLRC5, SERPINE1, IL15RA, STAT1, CXCL12, ZCCHC2, IFIT3, RNF213, SLC43A3, SLC7A2, PAPPA, ETV7, NKD2, TRIM14, OAS2, NFIL3, GK,
TNFSF13B, CA12, C4B, EIF2AK2, PTGS1, SLC39A8, NT5E, PDPN, MT2A, TMEM156, CA8, TRIM5, TNIP1, TRIM22, HERC5, ICAM1, AREG, HK2, CCL2, IFI6, DEPP1, CFB, IFI27, RIGI, IFIH1,
BST2, C1QTNF1, SHISAL1, IFITM1, SP100, PSME1, CYP1B1, STC2, TIPARP, ELOVL2, NMI, SERPINB2, ZNFX1, IFI35, TDRD7, SAMD9L, BAMBI, DDX60L, DDX60, OASL, IL18BP, SECTM1, LGALS9, TNIK, ALDH1A1,
ADAM12, PARP14, HSD11B1, UNC93B1, MX1, SLC2A6, RARRES1, SLC39A14, SLC12A8, ACSL5, HLA-A, IFI44L, HLA-F, MAP3K8, DHX58, PLEKHA4, COL16A1, STAT2, CCL8, MLKL, NFKB2, MYD88, CCL5, GPRC5B, CXCL3,
PLIN2, ZBTB16, SOD2, BIRC3, THEMIS2, SAMD9, ADAMTS9, VIPR1, HELZ2, PARP9, SLC25A28, IRF7, HLA-C, EVC, TRANK1, C4A, IL1B, PNPT1, PSME2, NAMPTP1, CXCL10, TNFRSF19, CXCL1, CYP27A1, SAA1,
CXCL2, ENPP2, CMTR1, GCH1, IFIT5, SLC9A9, FOXO1, CLMP, CYB561A3, TNFAIP6, IL32, WTAP, PTGES, CHI3L1, CMPK2, ANGPTL1, HS6ST1, TDO2, AHRR, SCARB2, CHST11, GBP1, RIPOR3, SULF1, SAA2,
NFKBIA, IFI16, CFH, TFPI2, HLA-E, MSC, STEAP1, TNFSF10, PHF11, TMEM132A, C1S, RUNX2, ITGB8, TYMP, NFATC4, PSMB8, GP1BB, ZC3H12A, SLC2A1, IFI30, AKR1C1, MX2, RFLNA, EGFL6, ALDH1A3,
GAS1, TNFAIP3, LMO3, NFKBIZ, TRIM21, TAP2, OAS3, PPM1K, GREM1, H2BC21, HERC6, TRIM38, H1-0, C2, APOL1, PARP10, CD68, PSMB9, APOL6, BATF2, GMPR, CXCL5, DTX3L, KLF9, RTP4,
PDGFRA, GBP2, GBP4, IER3, RSAD2, ADAR, EDNRB, B2M, GBP1P1, IL33R, TRIM69, VNN1, WI2-1896O14.1, RGL1, TAP1, CRMP1, SP110, HLA-B, SLC15A3, C1R, NAMPT, SNAI2, CXCL6, LGALS3BP, C3,
IL1R1, TNFAIP2, GCLM, TRIM25, EPSTI1, PARP12, XAF1, TAPBP, CCN4, KLHDC7B, IRF9, CXCL8, OAS1, CRISPLD2, CLDN1, IFI44, IFIT2, CD82, UBE2L6, IRAK3, USP18, IFIT1, WLS, SHFL, IL6
